# JUND PC3 knockdown GSE53470

Organism: Homo sapiens
Source: Enrichr library RNA-Seq Disease Gene and Drug Signatures from GEO
Set type: genes differentially expressed between conditions of a GEO RNA-seq study
Resource: http://www.ncbi.nlm.nih.gov/geo/

Up-regulated or higher (497):
AC090498, ACTB, ACTG1, ADAM19, ADAM8, ADCY6, ADGRF1, ADIPOR1, AGR2, AGRN, AHCY, AKAP12, AKT2, ALDH1A3, AMIGO2, ANKRD52, ANPEP, ANXA6, AP2B1, AP2M1, ARL1, ASF1B, ASPH, ATP1A1, ATP1B1,
ATP2B1, ATP5F1E, ATP5MF, ATP5MG, ATP5MJ, ATP5PD, ATP6AP1, ATP9A, B2M, B3GALNT1, B4GALT1, BANF1, BCAP31, BCL7A, BHLHE41, BMAL2, BRK1, CAD, CALM2, CALR, CANX, CAP1, CAPZA1, CBX1, CBX5,
CCN1, CCT3, CCT5, CCT6A, CCT7, CCT8, CD44, CD46, CDC42, CDC50A, CDH1, CDH3, CDK1, CFL1, CHCHD2, CHD3, CLDN1, CLDN11, CLDN7, CLNS1A, CNIH1, CNN3, COL18A1, COL1A1, COL2A1,
COL3A1, COL4A1, COL4A2, COL4A5, COL6A1, COL6A2, COL6A3, COLGALT1, COPG1, COPZ1, COX6B1, COX6C, COX7A2, COX7B, COX7C, COXFA4, CPD, CPSF1, CRIM1, CS, CSDE1, CSTB, CTNNB1, CTSC, CYB561,
CYC1, CYCS, CYP1B1, DBI, DDOST, DDX3X, DDX56, DESI2, DHCR7, DIABLO, DKK1, DLST, DNAJC8, DNM1, DYNLL2, DYNLRB1, EEF1D, EEF1G, EFEMP1, EFTUD2, EGFR, EIF3F, EIF3I, EIF3L, EIF4A1,
EIF4A2, EIF4E2, EIF5A, ELOC, ELOVL5, ENO1, ENY2, EPAS1, ERGIC3, ERH, ERO1A, EXT1, FABP4, FADS2, FASN, FASTKD4, FDPS, FGFR4, FJX1, FKBP10, FNDC3B, FRMD6, FSTL1, GANAB, GJB2,
GNAS, GNS, GOLGA4, GRINA, H2AZ1, H2AZ2, H3-3B, HARS1, HAS2, HHLA1, HIPK2, HMGA2, HMGB3, HMGN2, HNRNPA1, HNRNPA2B1, HNRNPC, HNRNPH1, HNRNPU, HSP90AA1, HSP90B1, HSPA5, HSPA8, HSPB1, HSPE1,
HTRA1, HYOU1, ICAM1, IDH2, IER2, IFI6, IFITM1, IFNAR1, IGF2R, IGFBP3, IGFBP5, ILF2, IMPA2, ITGB1P1, ITGB4, ITPRID2, JPT1, JUN, KARS1, KCNMA1, KDELR2, KIRREL1, KPNA2, KRT7, LAMC1,
LAMC2, LAMP1, LAPTM4A, LAPTM4B, LCP1, LDLR, LDOC1, LMAN1, LMAN2, LMNB1, LPCAT1, LSM3, LTBP1, LTBP2, LY6E, MACROH2A1, MANF, MAPK1IP1L, MAPRE1, MARCKS, MARCKSL1, MAT2A, MDK, MET, MGST1,
MIB1, MICAL2, MMP13, MMP14, MSMP, MT-ATP6, MT-CO2, MT-CO3, MT-ND2, MT-ND3, MT-ND4, MT-ND4L, MT-ND5, MT-ND6, MTHFD1, MTRNR2L1, MTRNR2L12, MTRNR2L4, MTRNR2L6, MTRNR2L8, MUC5B, MUC6, MYBL2, MYDGF, MYL12B,
MYL6, MYO10, NCSTN, NDUFA1, NDUFC2, NDUFS2, NDUFS5, NIPSNAP1, NME1, NME2, NOMO1, NOTCH3, NOX5, NPM1, NR2F1, NRP1, NT5DC2, NUTF2, OS9, OTUB1, P3H1, P4HB, PARK7, PCBP2, PDIA3,
PDIA4, PDIA6, PEG10, PET100, PGD, PHLDA1, PIGT, PLAU, PLD3, PLEKHB2, PLPP3, PLXNA1, PMEPA1, PNPLA6, POLD2, POLR2J3, POMP, PPIA, PPIB, PPIF, PRDX1, PRDX4, PRMT1, PROM2, PRPF8,
PSMA4, PSMB4, PSMB5, PSMC3, PSMD1, PSMD2, PSMD4, PTDSS1, PTHLH, PTK7, PTMA, PTPRF, PTPRS, PXDN, RAB18, RAB1B, RAN, RBBP4, RBIS, RDH10, RDH11, RER1, RGP1, RGS4, RIPK4,
RP11-641D5, RPL11, RPL13A, RPL15, RPL19, RPL21, RPL22, RPL23, RPL23A, RPL23AP42, RPL24, RPL26, RPL27, RPL30, RPL31, RPL34, RPL35A, RPL36A, RPL36AL, RPL37, RPL37A, RPL38, RPL39, RPL41, RPL5,
RPL6, RPL7, RPL9, RPLP0, RPLP2, RPN2, RPS10, RPS11, RPS12, RPS13, RPS14, RPS15A, RPS17, RPS18, RPS19, RPS20, RPS23, RPS24, RPS25, RPS26, RPS27, RPS27A, RPS29, RPS3, RPS4X,
RPS5, RPS6, RPS8, RPS9, RPSA, RRM2, S100A2, S100A9, SAMHD1, SAR1A, SBF1, SCAMP3, SCARB1, SCUBE3, SDC1, SDC2, SEC61G, SEM1, SEMA3F, SEMA7A, SERINC2, SERPINB7, SERPINE1, SLC12A2, SLC25A3,
SLC25A5, SLC25A6, SLC35B2, SLC35F2, SLC39A6, SLC44A2, SLC4A7, SLC5A6, SMARCA4, SMG5, SMOX, SND1, SNRNP200, SNRPB, SNRPD2, SNRPE, SNRPG, SOD1, SOX4, SPARC, SPINT1, SPTSSA, SRRM2, SRSF2, SRSF3,
SSR1, SSR2, SSR3, ST14, STAT1, STIP1, STMN1, STT3A, STXBP2, SUMF2, SUMO2, SUMO3, SYPL1, TACSTD2, TAF10, TAF15, TAGLN2, TECR, TFRC, TGFB2, TGFBR2, TGM2, THBS1, TM7SF3, TMA7,
TMBIM6, TMED10, TMED4, TMEM106C, TMEM258, TMEM33, TMEM41A, TMEM9, TMSB10, TMSB4X, TNC, TNFRSF10B, TNFRSF21, TNS3, TOMM7, TPI1, TPT1, TRIB2, TRIM44, TRMT112, TSC22D1, TSPYL1, TUBA1B, TUBB, UBA52,
UBB, UBE2V1, UBE2Z, UBL5, UQCRB, UQCRH, USP5, VCL, VCP, VMP1, VPS26C, WSB2, XRCC5, YBX1, YIPF2, YKT6, YME1L1, YWHAE, YWHAQ, YWHAZ, ZFP36L1, ZNF532

Down-regulated or lower (496):
GNB1, SRP14, PI3, ST3GAL1, MRPL10, INHBB, RPS6KA1, SLIT2, BCL2L1, SPTBN2, AHNAK2, SOX9, DAP, EEF2, ATXN2L, PRRC2A, ANXA11, GIT1, BIRC5, FBRSL1, NIBAN2, CYTH3, ACTN4, CLIP2, MBOAT7,
SKI, TXNRD1, IRAK1, TCF3, ZNF358, COMMD5, TPD52L2, SOX13, HMGA1, TARS1, SLC35E1, POLR2L, ABLIM3, TMEM250, MKNK2, MPRIP, AP3D1, PPARD, CALB1, WIZ, SHARPIN, TTC3, YWHAH, RTN3, PPP1R9B,
PTP4A2, CAST, QSOX1, MAF1, CLIC4, HSPG2, HSPA1A, JUND, ADISSP, PHC2, ANKRD11, EHBP1L1, BLCAP, LRRC59, PDCD6IP, STARD7, KRT8, TRAFD1, PPDPF, IRS1, SAPCD2, SLC3A2, MAZ, BCAR1, RHOF,
CTSA, CDC42BPB, EPHA2, GIPC1, PABPC1, MT-ND1, CSNK1A1, ERGIC2, SLC25A22, ATF4, CTDSP1, LONP1, ZNF598, AXL, SCARA3, BRD4, ANXA7, ETV4, ZYX, TMX4, PNPLA2, MTCL1, FOXA1, PTTG1IP, KLF5,
STC2, PRDX6, ANTXR2, CHERP, IMPDH2, CPTP, SLC4A11, EIF4EBP1, MGAT1, EIF2AK1, LMO7, LPIN2, TKT, TFE3, PIP5K1C, MYO1D, CD59, CLIC1, RARG, C1QTNF1, SPDEF, WARS1, KCNN4, TRIM8, ADIRF,
AP3S1, EEIG1, GPI, DNAJC5, HEY1, FUS, IGFBP4, H1-0, UBA1, ITPR3, MTSS2, PLP2, TXNIP, CD55, DLG5, RASL11A, EIF1, RRAS, ARL6IP4, JUNB, PCSK1N, SPTAN1, ATN1, SRM, CARS1,
FLNB, BCAM, ABCC3, MAL2, ANXA2, PTPN11, PYGL, GADD45GIP1, CCDC86, CDC42EP2, CIZ1, FKBP1A, CENPB, HSPA9, LASP1, GPRC5A, NBPF1, TNRC18, SQSTM1, RPS6KA3, ILRUN, KCTD2, EMP1, HECTD1, ISG15,
CDC42EP4, ZCCHC24, TOMM34, RNF10, IRF7, RANGAP1, NPAS2, AKT1, EIF4G1, LMO4, EIF3CL, CCDC92, EFHD2, XPOT, DGKZ, TIMP2, LMNA, CRIP2, ABCG1, CHPF, SYT7, LAMA5, NAP1L1, RNH1, OGDH,
EIF4G2, PNMA1, PGK1, SLC35E2B, NHERF2, ASNS, INF2, SLC25A39, NCOR2, MGLL, EIF2S2, HPCAL1, ANXA1, AC240274, BZW1, TPM4, FHL1, ENO2, RPL14, RPL3, CDH11, NET1, PCK2, UBE2QL1, MED15,
NSMF, REPIN1, ADO, EFNB1, ZMIZ1, METRN, SLC1A5, GM2A, PLEC, PSAP, SIDT1, KCNK1, PPP1R16A, ACTN1, CMIP, DDX54, SLC7A1, ARHGDIA, TGFB1, SHMT2, PLAT, CASKIN2, HELZ2, ZNF703, RETREG2,
MTCL2, MUC3A, PPP1R14B, CDC25B, CHAC1, C8orf33, ABCD1, SMTN, MAPKAPK3, S100A16, ARPC1B, RAP2A, ADGRE5, SOD3, SPATS2L, MYOF, CLTB, TM4SF1, GAPDH, CDC42EP1, FBRS, PTMS, PKN1, SPAG9, GDF15,
ARHGAP27, PSAT1, SH3BGRL3, CLDN3, EPRS1, S100A6, CLDN4, UBE2M, SLC16A3, KRT75, IPO5, RAVER1, ERRFI1, ACOT7, ODC1, SSRP1, BTBD2, CCND1, ULK1, KAT6B, MYH9, GPR4, ESYT2, TES, UQCRC2,
PLCD3, NTN4, PRSS3, TUBB4B, PHACTR3, HGH1, FOXM1, NFIX, U2AF2, PRELID1, PGM5, SORBS3, FST, FZD4, DYNC2I2, MARS1, SYBU, PRNP, MMP1, ITGA6, GNA12, MED12, RNF187, PHGDH, IFITM3,
LIMD1, NT5C2, NPY1R, SLCO4A1, KANK2, DRAP1, RACK1, NUDT4, RAPGEF1, CREBBP, TUBA1C, TUBA4A, RPL18A, MAFK, LRATD2, LRRFIP1, EPN1, CCDC9B, IDS, PXN, CST3, NES, MLLT1, BCL9L, GPAA1,
VDAC2, EHD4, NOLC1, WDR1, SLC38A12, SEC14L1, EIF3C, PALM2AKAP2, NFE2L1, FHL2, PPP1R15A, MGAT5, SPIRE1, LAMB2, GARS1, RAD21, PYGB, KRT81, SPRY4, H2AX, NUMA1, CKAP4, SFN, MLLT6, SLC10A3,
SH2B3, RNF44, HK1, FAM131B, MTHFD2, SDHA, RBCK1, DNTTIP1, HSPA1B, TSPAN3, TXNDC5, UBC, C5, HR, RPL28, FZD8, SCAF1, CAPN1, KLF4, F2RL1, VIM, DVL1, ANXA5, SLC38A2, GPR153,
SHISA5, ARF1, PPP4R1, SRC, FN1, F2R, GRN, FLNA, ACO2, GBA2, MINK1, C11orf68, TMEM200C, TSPAN4, AHNAK, SNTB2, JUP, TACC1, COTL1, CD151, TBC1D9B, TRIB3, SHISA3, EIF5, PFN1,
KLF13, BCL6, HNRNPUL2-BSCL2, PINK1, TWF2, NUPR1, EEF1A2, BSG, SERPINB5, YWHAG, FOSL1, CTSD, GNA11, NARS1, CYB5R3, RALBP1, SRF, CANT1, ID1, LRP10, IGF2BP2, FSCN1, HLA-A, AJUBA, SPTBN1,
APP, NTSR1, EI24, HDAC5, TMEM158, GUK1, ADAM15, NEFL, HOXB13, LGALS3BP, PYCR1, LDHA, IGFBP6, RPS2, FOXP1, SPHK1, HNRNPF, UBE2O, FERMT2, ATG12, GNAI2, SLC38A1, EHD1, SLC7A5, KRT19,
IMPDH1, CLU, PPP6R1, CAPN2, AGO2, ITGA3, FOXP4, PKP1, LMNB2, PPP1R12C, CREB3L1, ALDOA, TPD52, RPL8, HAS3, CPT1A, PLBD2, CDR2L, TSPAN15, MST1R, TLE5

Study: GSE53470
